Organism: Homo sapiens
Source: Harmonizome dataset CMAP Signatures of Differentially Expressed Genes for Small Molecules
Set type: small molecule perturbation
Association: gene-small molecule associations by differential expression of gene following small molecule perturbation
Measurement: gene expression by microarray

Increased expression (98):
- RAD51B (RAD51 paralog B)
- EXOC7 (exocyst complex component 7)
- STX7 (syntaxin 7)
- RAB28 (RAB28, member RAS oncogene family)
- FAS (Fas cell surface death receptor)
- SUGP1 (SURP and G-patch domain containing 1)
- NFYA (nuclear transcription factor Y subunit alpha)
- PPP4R3A (protein phosphatase 4 regulatory subunit 3A)
- SLC7A9 (solute carrier family 7 member 9)
- E2F4 (E2F transcription factor 4)
- PRRG2 (proline rich and Gla domain 2)
- PPP2R5B (protein phosphatase 2 regulatory subunit B'beta)
- TBX10 (T-box transcription factor 10)
- LOC644450
- IDI2-AS1 (IDI2 antisense RNA 1)
- RRN3P1 (RRN3 pseudogene 1)
- FKBP10 (FKBP prolyl isomerase 10)
- GNG7 (G protein subunit gamma 7)
- LMAN1 (lectin, mannose binding 1)
- BAHCC1 (BAH domain and coiled-coil containing 1)
- PPP2R2B (protein phosphatase 2 regulatory subunit Bbeta)
- SYNJ1 (synaptojanin 1)
- OSGIN2 (oxidative stress induced growth inhibitor family member 2)
- ARID3B (AT-rich interaction domain 3B)
- COMT (catechol-O-methyltransferase)
- SHFL (shiftless antiviral inhibitor of ribosomal frameshifting)
- PIK3R3 (phosphoinositide-3-kinase regulatory subunit 3)
- SLC8B1 (solute carrier family 8 member B1)
- SLC39A7 (solute carrier family 39 member 7)
- RNF126P1 (ring finger protein 126 pseudogene 1)
- NEK9 (NIMA related kinase 9)
- LY6D (lymphocyte antigen 6 family member D)
- PMP22 (peripheral myelin protein 22)
- GNPTAB (N-acetylglucosamine-1-phosphate transferase subunits alpha and beta)
- LARP7 (La ribonucleoprotein 7, transcriptional regulator)
- APOE (apolipoprotein E)
- TTLL1 (TTL family tubulin polyglutamylase complex subunit L1)
- MAPK8 (mitogen-activated protein kinase 8)
- PREX2 (phosphatidylinositol-3,4,5-trisphosphate dependent Rac exchange factor 2)
- PLCB1 (phospholipase C beta 1)
- VWA5A (von Willebrand factor A domain containing 5A)
- TTLL5 (tubulin tyrosine ligase like 5)
- UBOX5 (U-box domain containing 5)
- INO80D (INO80 complex subunit D)
- JPT2 (Jupiter microtubule associated homolog 2)
- SLC7A1 (solute carrier family 7 member 1)
- ARSB (arylsulfatase B)
- SERPINF1 (serpin family F member 1)
- CDK18 (cyclin dependent kinase 18)
- SPRR1B (small proline rich protein 1B)
- GLRX (glutaredoxin)
- MAFB (MAF bZIP transcription factor B)
- TXNL4A (thioredoxin like 4A)
- FZR1 (fizzy and cell division cycle 20 related 1)
- OASL (2'-5'-oligoadenylate synthetase like)
- KCNK12 (potassium two pore domain channel subfamily K member 12)
- AKR1C2 (aldo-keto reductase family 1 member C2)
- BMP4 (bone morphogenetic protein 4)
- SENP7 (SUMO specific peptidase 7)
- USB1 (U6 snRNA biogenesis phosphodiesterase 1)
- PCDHA6 (protocadherin alpha 6)
- STK16 (serine/threonine kinase 16)
- ARHGAP44 (Rho GTPase activating protein 44)
- STK17B (serine/threonine kinase 17b)
- DDR1-DT (DDR1 divergent transcript)
- SGSH (N-sulfoglucosamine sulfohydrolase)
- EPS8L1 (EPS8 signaling adaptor L1)
- TTC9 (tetratricopeptide repeat domain 9)
- STAG3L4 (STAG3 cohesin complex component like 4 (pseudogene))
- ARAP1 (ArfGAP with RhoGAP domain, ankyrin repeat and PH domain 1)
- NF2 (NF2, moesin-ezrin-radixin like (MERLIN) tumor suppressor)
- LMNB1 (lamin B1)
- CFAP410 (cilia and flagella associated protein 410)
- SMARCD3 (SWI/SNF related BAF chromatin remodeling complex subunit D3)
- FBXO31 (F-box protein 31)
- MAPK14 (mitogen-activated protein kinase 14)
- MXRA8 (matrix remodeling associated 8)
- RGS10 (regulator of G protein signaling 10)
- B9D1 (B9 domain containing 1)
- C19orf73 (chromosome 19 open reading frame 73)
- PTGES (prostaglandin E synthase)
- RGS14 (regulator of G protein signaling 14)
- ATP2B4 (ATPase plasma membrane Ca2+ transporting 4)
- UTP14A (UTP14A small subunit processome component)
- NF1 (neurofibromin 1)
- CORT (cortistatin)
- ABCB9 (ATP binding cassette subfamily B member 9)
- RRP12 (ribosomal RNA processing 12 homolog)
- EMID1 (EMI domain containing 1)
- HNRNPA0 (heterogeneous nuclear ribonucleoprotein A0)
- TADA2A (transcriptional adaptor 2A)
- STAT1 (signal transducer and activator of transcription 1)
- CUL7 (cullin 7)
- KAT6A (lysine acetyltransferase 6A)
- LIG3 (DNA ligase 3)
- APBB2 (amyloid beta precursor protein binding family B member 2)
- PAOX (polyamine oxidase)
- PTPN11 (protein tyrosine phosphatase non-receptor type 11)

Decreased expression (98):
- AHDC1 (AT-hook DNA binding motif containing 1)
- ALS2CL (ALS2 C-terminal like)
- ARHGEF10L (Rho guanine nucleotide exchange factor 10 like)
- ARHGEF16 (Rho guanine nucleotide exchange factor 16)
- BAHD1 (bromo adjacent homology domain containing 1)
- BMAL2 (basic helix-loop-helix ARNT like 2)
- CBX7 (chromobox 7)
- CCNO (cyclin O)
- CDC42BPB (CDC42 binding protein kinase beta)
- CERT1 (ceramide transporter 1)
- CIAO3 (cytosolic iron-sulfur assembly component 3)
- CRISPLD2 (cysteine rich secretory protein LCCL domain containing 2)
- DDX54 (DEAD-box helicase 54)
- DGKD (diacylglycerol kinase delta)
- DHRS3 (dehydrogenase/reductase 3)
- DYNC2I1 (dynein 2 intermediate chain 1)
- EFNA3 (ephrin A3)
- EHD4 (EH domain containing 4)
- FAAH (fatty acid amide hydrolase)
- FAAP24 (FA core complex associated protein 24)
- FAM30A (family with sequence similarity 30 member A)
- FAM86C1P (family with sequence similarity 86 member C1, pseudogene)
- FBRS (fibrosin)
- FBXW12 (F-box and WD repeat domain containing 12)
- FBXW7 (F-box and WD repeat domain containing 7)
- FLCN (folliculin)
- FLJ22184
- FLT4 (fms related receptor tyrosine kinase 4)
- GALT (galactose-1-phosphate uridylyltransferase)
- GPRASP3 (G protein-coupled receptor associated sorting protein family member 3)
- GRINA (glutamate ionotropic receptor NMDA type subunit associated protein 1)
- GTF3C5 (general transcription factor IIIC subunit 5)
- GTPBP2 (GTP binding protein 2)
- GUSBP3 (GUSB pseudogene 3)
- H2AC14 (H2A clustered histone 14)
- HECA (HECA ribonucleoprotein granule regulator)
- HGSNAT (heparan-alpha-glucosaminide N-acetyltransferase)
- IFT22 (intraflagellar transport 22)
- IRF9 (interferon regulatory factor 9)
- KDM5C (lysine demethylase 5C)
- LOC100272216
- LRRC8E (leucine rich repeat containing 8 VRAC subunit E)
- LZTS3 (leucine zipper tumor suppressor family member 3)
- MAP9 (microtubule associated protein 9)
- MB (myoglobin)
- MBTD1 (mbt domain containing 1)
- METTL2B (methyltransferase 2B, tRNA N3-cytidine)
- NIPAL2 (NIPA like domain containing 2)
- NLK (nemo like kinase)
- NRGN (neurogranin)
- NT5C (5', 3'-nucleotidase, cytosolic)
- PADI2 (peptidyl arginine deiminase 2)
- PCDHB3 (protocadherin beta 3)
- PHLPP1 (PH domain and leucine rich repeat protein phosphatase 1)
- PILRB (paired immunoglobin like type 2 receptor beta)
- PLD2 (phospholipase D2)
- PMEPA1 (prostate transmembrane protein, androgen induced 1)
- PRSS22 (serine protease 22)
- PSKH1 (protein serine kinase H1)
- RALGPS2 (Ral GEF with PH domain and SH3 binding motif 2)
- RBM23 (RNA binding motif protein 23)
- RIC8B (RIC8 guanine nucleotide exchange factor B)
- SHPK (sedoheptulokinase)
- SLC36A1 (solute carrier family 36 member 1)
- SLC38A12 (solute carrier family 38 member 12)
- SLC9A1 (solute carrier family 9 member A1)
- SMG1 (SMG1 nonsense mediated mRNA decay associated PI3K related kinase)
- SNORA21 (small nucleolar RNA, H/ACA box 21)
- ST3GAL5 (ST3 beta-galactoside alpha-2,3-sialyltransferase 5)
- STAG3L1 (STAG3 cohesin complex component like 1 (pseudogene))
- STK25 (serine/threonine kinase 25)
- SUZ12P1 (SUZ12 pseudogene 1)
- TAP1 (transporter 1, ATP binding cassette subfamily B member)
- TGFBRAP1 (transforming growth factor beta receptor associated protein 1)
- TLN1 (talin 1)
- TMEM120B (transmembrane protein 120B)
- TMEM184C (transmembrane protein 184C)
- TRAPPC14 (trafficking protein particle complex subunit 14)
- TRAPPC2 (trafficking protein particle complex subunit 2)
- TRIM66 (tripartite motif containing 66)
- TSPAN14 (tetraspanin 14)
- UAP1L1 (UDP-N-acetylglucosamine pyrophosphorylase 1 like 1)
- UBTF (upstream binding transcription factor)
- UGGT2 (UDP-glucose glycoprotein glucosyltransferase 2)
- USP5 (ubiquitin specific peptidase 5)
- VASH1 (vasohibin 1)
- VPS39 (VPS39 subunit of HOPS complex)
- WBP2 (WW domain binding protein 2)
- WDR7 (WD repeat domain 7)
- WDR91 (WD repeat domain 91)
- ZFAND3 (zinc finger AN1-type containing 3)
- ZFP30 (ZFP30 zinc finger protein)
- ZMAT5 (zinc finger matrin-type 5)
- ZMYM3 (zinc finger MYM-type containing 3)
- ZNF205 (zinc finger protein 205)
- ZNF580 (zinc finger protein 580)
- ZNF652 (zinc finger protein 652)
- ZSCAN31 (zinc finger and SCAN domain containing 31)

Gene list: dexpanthenol-1680
